Gene set: Cd133 Molecule Renal Repair GSE107273 1
Species: Homo sapiens
Database: Enrichr library RNAseq Automatic GEO Signatures Human
Study: GSE107273
Set type: genes differentially expressed between conditions of a GEO RNA-seq study

Up-regulated or higher (250):
SLC35F4, SEC24A, RAG1, OLFM1, PRIMPOL, ST14, RP11-762I7.5, TFB1M, RARS2, TGFBI, TMEM60, PLPP4, GIN1, CAPZA1, RP11-345J4.5, NUF2, MSANTD3, SLFN12, RP11-73M18.2, CELF2, EEF1A2, RP11-463D19.2, ITPRIPL1, CSE1L, NIPAL2,
DIO2, MEIS3, ARL2-SNX15, IGFBP3, PSMD12, ZDHHC15, MICAL2, ANO3, MASP2, ZNF682, SMN1, YIPF5, PCDHGA9, ARHGAP25, ELP6, TRPM8, F2R, SCN8A, SERPINB8, ANXA1, ACVR2A, PEG3, ZNF582, LHFPL2, ALDH1A3,
RARS1, NLRP1, EXO1, PERM1, LEKR1, TP53I11, RP11-577H5.5, HBEGF, SH3TC2, TSPAN2, CPT1C, PRIM2, VDR, SPP2, BHLHE41, PLAAT1, FAR2P2, NCF2, SPRY1, CCL20, ODAD2, RPLP0P2, FNBP1P1, ZNF540, PLPP2,
RNF32, PSG7, SERPINB9, RP11-111F5.2, RAPGEF6, RGMB, CYGB, SPRY3, ZUP1, BRAF, FLRT2, CELF5, LTB, SLC28A3, WNT3, CCNB2, KYAT3, ENPP4, TRMT2B, CTHRC1, EIF3CL, STAMBPL1, AKAP12, CCNYL1, MASTL,
NBPF10, SOCS2, CAV1, COL6A1, ELOVL2, VMA12, RP11-514P8.6, HSPE1-MOB4, OLFML2B, CDC25A, AMN1, AC069282.6, UBE2R2, LMAN1, EGF, VNN1, BMAL1, RP11-347C12.1, ACSS3, SORD2P, SPARC, CXCL8, PCDHA9, HAUS6P3, ELMO1,
RP11-717K11.2, ANO4, F2RL3, PTENP1, MCTS2, RP11-1415C14.3, RAD18, TP53TG5, GPHRA, SSR3, MSANTD2, KPNA4, KDM5B, ADAMTSL5, UBE2V1, RP11-329A14.1, BORCS7-ASMT, NGEF, CLUL1, UPRT, PKNOX1, WNT7A, ATG9B, CDCA5, EMC1,
PLGLB2, SHCBP1, CDRT4, RP5-1021I20.4, SAPCD2, RP11-2C24.9, CTD-2574D22.6, CNOT7, EIF2AK3, CENPA, RP11-109L13.1, STC2, MOAP1, F11R, GSTM3, CHSY1, ESPL1, NME1-NME2, IRF6, CASTOR1, UBE2T, GASK1A, ABCA11P, ASNSD1, MTCO2P12,
NFASC, GPN3, EED, CALD1, ANGPTL4, ABTB3, AC255361.1, ZNF726, PCDHA12, EEF1A1P22, DNAJB5, RNF145, HSP90B1, CDK5R1, SPDYE17, PAPOLG, BAK1, COPB1, RAMACL, LRRC32, PNPLA3, MS4A10, RP11-468E2.4, HENMT1, RUMY3,
PMS2P9, TTYH2, PDIA3, PHKG1, RRM2, IL7R, MAP2K4, SULT4A1, IGFBP1, XXBAC-BPG246D15.9, GMPPA, RND3, CABYR, ADAMTS2, H2AC19, CAMKK2, COQ10B, PNMA8B, HDDC3, CCDC68, PCDHGB7, SLC67A1-AS, FBXO43, ZNF99, PWWP2A,
CARMIL2, RP11-15J10.1, ELOVL4, MTHFD1L, ACER3, PCDHGB2, PSMC3IP, TMEM200C, PDE9A, ARF4, MARCKS, ARHGEF26, GPRASP3, TBXA2R, GLIPR2, RASA4CP, COL16A1, MID2, AC009950.1, ABAT, CKMT1B, FRMD5, RAB4B-EGLN2, FBXO45, IQANK1

Down-regulated or lower (250):
ABHD16B ABI3BP AC241585.1 ACSM1 ACTN2 ADCK5 AK7 AL023806.1 AMOT AMY2B ANTKMT AP000347.2 AP003419.11 ARGLU1 ATP6V1E2 BCL6 BCL7A BMF C17orf67 C1QTNF3-AMACR CABP1 CAPN15 CARD8 CCDC144CP CCDC57
CCDC78 CCDC9 CD163 CEBPD CH17-431G21.1 CHST12 CICP16 CLK4 CNTNAP3B COL28A1 COQ5 CPSF1 CREB3L4 CTC-260F20.3 CTD-2192J16.22 CTD-2192J16.24 CTD-2550O8.5 CTD-3074O7.11 CYB5R5 CYP27A1 CYP2D8P DENND2A DEPTOR DHX34 DNAAF1
DNAH1 DNAH2 DNAJC16 DNM1 DPY19L2P3 DUX4L50 EBF4 EEF1A1P5 EGFL8 EIF2S2P4 ENO1P4 ERN2 ESPNL ESS2 ETFBKMT EVC FEM1A FIGN FIZ1 FOXP4 GCSAML GDF7 GNB1L GNL1 GOLGA8R
GPR75-ASB3 GSAP GTF2IRD2B GUSBP3 GUSBP5 HAGHL HERC2P3 HERC2P5 HERC2P8 HHLA1 HLF HNRNPA1L2 HOXC4 HSFX1 IFITM1 IFITM3 IL18BP IMPDH1P10 JADE2 JSRP1 KAT8 KCNIP2 KCNN2 KDM6B KIAA0825
KIAA1614 KLF15 KLF5 KLHL15 KMT2B L2HGDH LILRA2 LNP1 LPCAT4 LRRC37A17P LRRC46 LRRK2 MAGI1 MAOA MAP3K14 MIPEP MOB3B MROH1 MRPS31P4 MSH5 MUTYH MYO3B MYO9A MZF1 NCOR2
NEIL1 NEURL2 NICOL1 NOS1 NOXA1 NPIPA5 NSFP1 NSUN7 OR2A1 PABPC1L PAGR1 PCDHGA11 PEDS1-UBE2V1 PFN1P6 PHC1P1 PHF3 PHKA2 PHLDB1 PHOSPHO2 PINLYP PLPP3 PMS2P10 POPDC2 PPP1R35 PRKD2
PRODH PROM1 PRR5-ARHGAP8 RAB24 RAB36 RAB3IL1 RAB4B RBM14-RBM4 REX1BD RIMBP3C RMND5B RP1-130H16.18 RP11-1070B7.1 RP11-108O10.8 RP11-1212A22.1 RP11-1319K7.1 RP11-1415C14.4 RP11-163E9.2 RP11-195E2.2 RP11-23J9.7 RP11-274B21.1 RP11-274B21.2 RP11-291L22.9 RP11-321N4.5 RP11-343C2.9
RP11-356M20.1 RP11-467J12.4 RP11-475I24.9 RP11-977G19.10 RP13-1032I1.10 RP4-734P14.4 RP5-1063M23.3 RPL36A-HNRNPH2 RPL6P27 RPS4XP22 RTEL1-TNFRSF6B SCART1 SEMA4D SFI1 SFXN2 SH2B2 SHANK3 SHF SIM1 SIPA1L1 SKINT1L SLC14A2 SLC22A25 SLC26A8 SLC44A3
SLC60A1 SMG1P5 SNAPC5 SNRNP35 SNX29 SPIN2A SPN STAG3L5P STAT2 STX16-NPEPL1 STX5 SZT2 TAF1C TBX6 TNRC18 TNS2 TOGARAM1 TPRN TRABD2A TRABD2B TRIM17 TRIR TRMT10B TSLIG3C TUBGCP6
UCP3 ULK4P1 UPK3BL1 UQCC4 USF2 USP6 VMA22 WASHC2EP WDR19 WDR24 ZBTB16 ZBTB17 ZBTB40 ZHX1-C8orf76 ZKSCAN8P1 ZMIZ1 ZMYM3 ZNF142 ZNF214 ZNF429 ZNF547 ZNF572 ZNF579 ZNF783 ZNF865
